Organism: Homo sapiens
Source: Harmonizome dataset Tahoe Therapeutics Tahoe 100M Perturbation Atlas
Set type: drug perturbation
Association: gene-drug perturbation associations by differential expression of gene following drug perturbation
Measurement: gene expression by RNA-seq

Increased expression (100):
- DTNA (dystrobrevin alpha)
- EXT1 (exostosin glycosyltransferase 1)
- DST (dystonin)
- TXNRD1 (thioredoxin reductase 1)
- RUNX1 (RUNX family transcription factor 1)
- HIVEP2 (HIVEP zinc finger 2)
- NAV3 (neuron navigator 3)
- GPHN (gephyrin)
- EEF2 (eukaryotic translation elongation factor 2)
- MCTP1 (multiple C2 and transmembrane domain containing 1)
- HDAC9 (histone deacetylase 9)
- PTPRG (protein tyrosine phosphatase receptor type G)
- SPAG9 (sperm associated antigen 9)
- ASPH (aspartate beta-hydroxylase)
- TMPRSS15 (transmembrane serine protease 15)
- HMGA2 (high mobility group AT-hook 2)
- SAMD4A (sterile alpha motif domain containing 4A)
- MGAT5 (alpha-1,6-mannosylglycoprotein 6-beta-N-acetylglucosaminyltransferase)
- HOOK2 (hook microtubule tethering protein 2)
- USP34 (ubiquitin specific peptidase 34)
- TEAD1 (TEA domain transcription factor 1)
- MYO10 (myosin X)
- P4HA1 (prolyl 4-hydroxylase subunit alpha 1)
- NUP58 (nucleoporin 58)
- PRKDC (protein kinase, DNA-activated, catalytic subunit)
- UBA6 (ubiquitin like modifier activating enzyme 6)
- ATP13A3 (ATPase 13A3)
- PRKCE (protein kinase C epsilon)
- HSPA8 (heat shock protein family A (Hsp70) member 8)
- JMJD1C (jumonji domain containing 1C)
- RASSF8 (Ras association domain family member 8)
- PTK2 (protein tyrosine kinase 2)
- DLG1 (discs large MAGUK scaffold protein 1)
- PABPC1 (poly(A) binding protein cytoplasmic 1)
- EIF4G3 (eukaryotic translation initiation factor 4 gamma 3)
- NF1 (neurofibromin 1)
- ASAP1 (ArfGAP with SH3 domain, ankyrin repeat and PH domain 1)
- PLEC (plectin)
- MSR1 (macrophage scavenger receptor 1)
- KHDRBS3 (KH RNA binding domain containing, signal transduction associated 3)
- CORO1C (coronin 1C)
- NBAS (NBAS subunit of NRZ tethering complex)
- ZFAND3 (zinc finger AN1-type containing 3)
- LINGO2 (leucine rich repeat and Ig domain containing 2)
- ANK2 (ankyrin 2)
- ADAM9 (ADAM metallopeptidase domain 9)
- FNIP1 (folliculin interacting protein 1)
- GLS2 (glutaminase 2)
- CREB5 (cAMP responsive element binding protein 5)
- KMT2C (lysine methyltransferase 2C)
- MAPKAP1 (MAPK associated protein 1)
- MACF1 (microtubule actin crosslinking factor 1)
- NEDD4 (NEDD4 E3 ubiquitin protein ligase)
- TAF1D (TATA-box binding protein associated factor, RNA polymerase I subunit D)
- ASH1L (ASH1 like histone lysine methyltransferase)
- CXCL8 (C-X-C motif chemokine ligand 8)
- ARHGAP32 (Rho GTPase activating protein 32)
- APP (amyloid beta precursor protein)
- BACE2 (beta-secretase 2)
- PBX3 (PBX homeobox 3)
- MYH9 (myosin heavy chain 9)
- EEF1A1 (eukaryotic translation elongation factor 1 alpha 1)
- CMSS1 (cms1 ribosomal small subunit homolog)
- PLOD2 (procollagen-lysine,2-oxoglutarate 5-dioxygenase 2)
- KIAA1217 (KIAA1217)
- WDR43 (WD repeat domain 43)
- MALT1 (MALT1 paracaspase)
- TFRC (transferrin receptor)
- OGT (O-linked N-acetylglucosamine (GlcNAc) transferase)
- SEPTIN10 (septin 10)
- SLC2A3 (solute carrier family 2 member 3)
- PSMD14 (proteasome 26S subunit, non-ATPase 14)
- TSC22D2 (TSC22 domain family member 2)
- ERO1A (endoplasmic reticulum oxidoreductase 1 alpha)
- HSPA9 (heat shock protein family A (Hsp70) member 9)
- PRRC2C (proline rich coiled-coil 2C)
- ASCC3 (activating signal cointegrator 1 complex subunit 3)
- BTAF1 (B-TFIID TATA-box binding protein associated factor 1)
- XRCC5 (X-ray repair cross complementing 5)
- CD109 (CD109 molecule)
- RAB7A (RAB7A, member RAS oncogene family)
- IPO7 (importin 7)
- AGPAT5 (1-acylglycerol-3-phosphate O-acyltransferase 5)
- EPB41L2 (erythrocyte membrane protein band 4.1 like 2)
- GSK3B (glycogen synthase kinase 3 beta)
- FRMD5 (FERM domain containing 5)
- CHD7 (chromodomain helicase DNA binding protein 7)
- GARS1 (glycyl-tRNA synthetase 1)
- GLIS3 (GLIS family zinc finger 3)
- COG5 (component of oligomeric golgi complex 5)
- PUM3 (pumilio RNA binding family member 3)
- SATB2 (SATB homeobox 2)
- HSPD1 (heat shock protein family D (Hsp60) member 1)
- KCNQ5 (potassium voltage-gated channel subfamily Q member 5)
- ABL2 (ABL proto-oncogene 2, non-receptor tyrosine kinase)
- QKI (QKI, KH domain containing RNA binding)
- PHF14 (PHD finger protein 14)
- LDHA (lactate dehydrogenase A)
- NCKAP1 (NCK associated protein 1)
- PAWR (pro-apoptotic WT1 regulator)

Decreased expression (100):
- GAPDH (glyceraldehyde-3-phosphate dehydrogenase)
- VIM (vimentin)
- TMSB10 (thymosin beta 10)
- RPS27A (ribosomal protein S27a)
- FTL (ferritin light chain)
- PTMA (prothymosin alpha)
- RPS6 (ribosomal protein S6)
- ACTG1 (actin gamma 1)
- MT2A (metallothionein 2A)
- SLC8A1 (solute carrier family 8 member A1)
- UBC (ubiquitin C)
- RPL23 (ribosomal protein L23)
- HSP90B1 (heat shock protein 90 beta family member 1)
- AHNAK (AHNAK nucleoprotein)
- HSPA5 (heat shock protein family A (Hsp70) member 5)
- ADAMTS6 (ADAM metallopeptidase with thrombospondin type 1 motif 6)
- MMP12 (matrix metallopeptidase 12)
- RPLP1 (ribosomal protein lateral stalk subunit P1)
- RPS3 (ribosomal protein S3)
- TPT1 (tumor protein, translationally-controlled 1)
- LIMCH1 (LIM and calponin homology domains 1)
- RPS8 (ribosomal protein S8)
- AKAP12 (A-kinase anchoring protein 12)
- KIAA1549L (KIAA1549 like)
- RPLP2 (ribosomal protein lateral stalk subunit P2)
- NAV1 (neuron navigator 1)
- PRKG1 (protein kinase cGMP-dependent 1)
- PDE4D (phosphodiesterase 4D)
- VCL (vinculin)
- FN1 (fibronectin 1)
- RPL35A (ribosomal protein L35a)
- RPL37A (ribosomal protein L37a)
- RPL12 (ribosomal protein L12)
- PTCHD4 (patched domain containing 4)
- RPL31 (ribosomal protein L31)
- CDH13 (cadherin 13)
- RPL26 (ribosomal protein L26)
- KCNMA1 (potassium calcium-activated channel subfamily M alpha 1)
- RPS12 (ribosomal protein S12)
- RPS19 (ribosomal protein S19)
- YBX3 (Y-box binding protein 3)
- RPL36 (ribosomal protein L36)
- FOXP1 (forkhead box P1)
- CALM1 (calmodulin 1)
- EIF4A1 (eukaryotic translation initiation factor 4A1)
- ZBTB20 (zinc finger and BTB domain containing 20)
- NAP1L1 (nucleosome assembly protein 1 like 1)
- RAD51B (RAD51 paralog B)
- RPS13 (ribosomal protein S13)
- WSB1 (WD repeat and SOCS box containing 1)
- MYOF (myoferlin)
- RPL19 (ribosomal protein L19)
- KLF7 (KLF transcription factor 7)
- TENM2 (teneurin transmembrane protein 2)
- SMAD3 (SMAD family member 3)
- SLC38A2 (solute carrier family 38 member 2)
- RPL28 (ribosomal protein L28)
- RPL8 (ribosomal protein L8)
- RPL36A (ribosomal protein L36a)
- RPL34 (ribosomal protein L34)
- BRIP1 (BRCA1 interacting DNA helicase 1)
- RPS29 (ribosomal protein S29)
- PNRC1 (proline rich nuclear receptor coactivator 1)
- RNF213 (ring finger protein 213)
- DNER (delta/notch like EGF repeat containing)
- BTG1 (BTG anti-proliferation factor 1)
- RPS21 (ribosomal protein S21)
- RBM39 (RNA binding motif protein 39)
- OGA (O-GlcNAcase)
- ABCA1 (ATP binding cassette subfamily A member 1)
- SMURF2 (SMAD specific E3 ubiquitin protein ligase 2)
- RB1CC1 (RB1 inducible coiled-coil 1)
- RPS23 (ribosomal protein S23)
- TM4SF1 (transmembrane 4 L six family member 1)
- RPS25 (ribosomal protein S25)
- RPS17 (ribosomal protein S17)
- EGFR (epidermal growth factor receptor)
- RPS24 (ribosomal protein S24)
- RPL13A (ribosomal protein L13a)
- RPL9 (ribosomal protein L9)
- PPP3CA (protein phosphatase 3 catalytic subunit alpha)
- NDRG1 (N-myc downstream regulated 1)
- PPP1R10 (protein phosphatase 1 regulatory subunit 10)
- RPS5 (ribosomal protein S5)
- RPS20 (ribosomal protein S20)
- SERPINE1 (serpin family E member 1)
- TPI1 (triosephosphate isomerase 1)
- CAVIN1 (caveolae associated protein 1)
- RPLP0 (ribosomal protein lateral stalk subunit P0)
- DDAH1 (dimethylarginine dimethylaminohydrolase 1)
- EGR1 (early growth response 1)
- UQCRB (ubiquinol-cytochrome c reductase binding protein)
- NUCKS1 (nuclear casein kinase and cyclin dependent kinase substrate 1)
- NALF1 (NALCN channel auxiliary factor 1)
- MYL12B (myosin light chain 12B)
- PITPNC1 (phosphatidylinositol transfer protein cytoplasmic 1)
- LIMS1 (LIM zinc finger domain containing 1)
- POTEF (POTE ankyrin domain family member F)
- RPL5 (ribosomal protein L5)
- RPS14 (ribosomal protein S14)

Gene list: c-Kit-IN-1_LOX-IMVI
c-Kit-IN-1 perturbation in LOX-IMVI cell line (Tahoe Therapeutics)
